Gene list: Differentially Expressed Genes In Brown Adipose Tissue Of HD Q175 Mice PMID26900923
Species: Mus musculus
Database: Enrichr library HDSigDB Mouse 2021
Study: PMID:26900923
Set type: gene signatures collected for Huntington's disease research
Resource: https://www.hdinhd.org/

Genes (1049):
Aacs, Aars2, Abat, Abcb4, Abcb8, Abcg1, Abhd1, Abi3bp, Ablim2, Abra, Acaa2, Acacb, Ace, Ache, Ackr2, Ackr5, Aco2, Acot11, Acsf3, Acsl6, Acta1, Actc1, Actn2, Actn3, Acvr1b,
Adam33, Adamts14, Adamts16, Adamts5, Adamtsl4, Adcy2, Adcy7, Adgrd1, Adgre1, Adipor2, Aebp1, Afg3l2, Agbl1, Agpat4, Agt, Aif1l, Aifm2, Ak1, Akap6, Aldh1a2, Aldh1a3, Aldh1a7, Alox5, Alox5ap, Alpk2,
Alpk3, Amot, Ampd1, Ang6, Ank1, Ank3, Ankrd2, Ankrd23, Ankrd33b, Ano5, Anpep, Antxr1, Anxa1, Aoah, Apaf1, Apeh, Apobec2, Apod, Apold1, Aqp4, Arap1, Arhgap15, Arhgap20, Arhgap26, Arhgap44,
Arhgap45, Arhgef10l, Armcx4, Arpp21, Arrb2, Arsg, Art1, Art5, Asb10, Asb11, Asb14, Asb15, Asb16, Asb18, Asb2, Asb4, Asb5, Atcay, Atf3, Atp13a5, Atp1b1, Atp1b4, Atp2a1, Atp2b3, Atp6v0e2,
Atp8b1, Axl, B3galt1, B4galt4, B4galt6, Bcl7b, Bdh1, Bdh2, Best1, Best3, Bex1, Bicc1, Bin1, Bmp1, Bst1, Btk, C1qa, C1qb, C1qc, C1qtnf1, C1qtnf6, C2, C4b, C6, Cachd1,
Cacna1e, Cacna1s, Cacna2d1, Cacnb1, Cacng1, Cacng6, Cadm3, Calml4, Camk1d, Camk2a, Camk2g, Cand2, Cap2, Capn3, Capn5, Casp1, Casq1, Casq2, Casr, Cass4, Castor2, Cat, Catsper4, Cav1, Cav3,
Cavin4, Ccdc136, Ccdc146, Ccl11, Ccl24, Ccl8, Ccn3, Ccn5, Ccno, Cd109, Cd151, Cd163, Cd248, Cd276, Cd300a, Cd300lb, Cd300ld4, Cd33, Cd34, Cd37, Cd55, Cd74, Cd83, Cd9, Cdc14a,
Cdh11, Cdh15, Cdk5rap1, Cebpg, Cercam, Cfb, Cfhr4, Cfp, Chodl, Chp2, Chrd, Chrdl1, Chrna1, Chrna10, Chrnd, Chrne, Chst1, Ciao3, Cilp, Cimap1d, Cited4, Ckm, Ckmt2, Clcn1, Clec12a,
Clec3b, Clec7a, Clip4, Clmp, Clu, Cma1, Cmtm3, Cmtm7, Cmya5, Cnksr1, Cnnm4, Cnr1, Cnrip1, Cntfr, Cobl, Col14a1, Col16a1, Col1a1, Col1a2, Col27a1, Col3a1, Col5a1, Col5a2, Colec12, Colq,
Coq8b, Cox10, Cox6a2, Cpa3, Cpne2, Cpxm1, Cpxm2, Crhr2, Cryab, Csf1, Csf1r, Csf3r, Csl, Cst6, Ctnna3, Ctsc, Ctsh, Ctsk, Ctsl, Ctxn3, Cxcl13, Cxcl3, Cxcr2, Cybb, Cyc1,
Cyfip2, Cyp11a1, Cyp7b1, Cyren, Cysltr1, Cyth4, Dab2, Dach2, Dact1, Dapp1, Dbn1, Dclk1, Dclre1b, Dcn, Dct, Ddit4, Ddit4l, Dennd4b, Des, Dhrs3, Dhrs7c, Dkk2, Dkk3, Dlat, Dmkn,
Dnajb5, Dnajc12, Dnajc27, Dnase1l1, Dnm1, Dock11, Dok5, Dpp4, Dpt, Dpysl3, Dse, Dtna, Duox1, Duoxa1, Dusp10, Dusp13, Dync2li1, Dysf, Dzip1, E2f3, Ecm1, Eda2r, Eef1a2, Eepd1, Efcab6,
Efemp2, Efhd1, Egf, Egfr, Egln1, Egr2, Ehd4, Ehhadh, Eif4e3, Emb, Emilin2, Emx2, Emx2os, Eno3, Enpp1, Entpd2, Epdr1, Epn2, Esm1, Etv4, Evc, Evc2, Evi2a, Exph5, Extl1,
Eya1, Eya4, F13a1, F5, Fam131a, Fam131b, Fam171b, Fam174b, Fam241a, Fam78a, Fbln1, Fbln2, Fbln7, Fbn1, Fbxo40, Fcer1a, Fcgr2b, Ffar2, Fgf13, Fgf14, Fgf7, Fgfbp1, Fhl2, Fitm1, Fkbp10,
Flad1, Flnc, Flrt2, Fn1, Fndc1, Fndc4, Folr2, Fosb, Foxq1, Frem2, Frmd4b, Frmd7, Fsd1l, Fstl1, Fxyd2, Fxyd6, Fzd10, Fzd3, Fzd9, Gabra3, Gadd45a, Gadl1, Galnt11, Galnt17, Gas7,
Gdap1, Gem, Gfpt2, Ggta1, Gimap3, Glb1l2, Gmfg, Golm2, Got2, Gpc1, Gpc3, Gpc6, Gpd1, Gpd2, Gpsm2, Gpt2, Grb14, Grem2, Grn, Grtp1, Gtpbp3, Gtpbp8, Gxylt2, Gypc, Gys2,
Hacd4, Hadha, Has1, Has2, Hdac9, Hdhd2, Hecw2, Hexb, Hey2, Hhatl, Hipk1, Hivep3, Hjv, Hk2, Hmgn2, Homer2, Hoxc4, Hoxc5, Hoxc6, Hoxd9, Hpse, Hrc, Hrh1, Hs3st5, Hspb2,
Hspb6, Hspb7, Icam1, Ifitm1, Ifngr2, Igdcc4, Igfbp4, Igfbp6, Igfn1, Igsf1, Il10ra, Il12a, Il13ra1, Il18, Il1b, Il1r2, Il1rap, Il1rl1, Il1rl2, Il33, Ildr2, Inafm2, Ing2, Inpp5j, Ip6k3,
Ipmk, Irf2bpl, Irf5, Irx5, Islr, Islr2, Itga11, Itga5, Itga9, Itgam, Itgb1bp2, Itgb3, Itgb6, Itgbl1, Itm2a, Itprid2, Jchain, Jmjd8, Jph1, Jph2, Jpt1, Jsrp1, Kbtbd12, Kcna7, Kcnc1,
Kcnc4, Kcne4, Kcnh4, Kcnj12, Kcnj2, Kcnma1, Kcnn3, Kif3c, Kif5c, Klf11, Klf13, Klhl13, Klhl23, Klhl30, Klhl31, Klhl33, Klhl34, Klhl38, Kmo, Krtdap, Ktn1, Ky, L3hypdh, Lamc2, Larp6,
Lbp, Ldb3, Lepr, Letmd1, Lgi2, Lhfpl2, Lif, Lima1, Lingo3, Lmcd1, Lmod1, Lmod2, Lmod3, Lnpk, Lonp1, Loxl2, Loxl4, Lpar1, Lpin1, Lrp2bp, Lrp4, Lrrc14b, Lrrc17, Lrrc2, Lrrc20,
Lrrc25, Lrrc30, Lrrc38, Lrrc74b, Lrrfip1, Lrrn1, Lrrn4cl, Lrtm2, Lsmem1, Lsp1, Ltbp1, Ltbp2, Lum, Lxn, Ly86, Lyve1, Maf, Map3k14, Mapkap1, Marcksl1, Mars1, Mb, Mb21d2, Mboat1, Mdga1,
Mef2c, Meis3, Mettl21c, Mfap4, Mfap5, Mgl2, Miat, Mief1, Miga2, Mims1, Mlf1, Mlip, Mllt11, Mlxipl, Mmab, Mmp14, Mmp2, Mmp27, Mmp3, Mmp9, Mn1, Mrc1, Mrgprb3, Mrln, Mrps18b,
Ms4a7, Mstn, Mxra8, Myadml2, Mybpc1, Mybpc2, Myf5, Myf6, Myh1, Myh13, Myh15, Myh2, Myh3, Myh4, Myh6, Myh7, Myh7b, Myh8, Myl1, Myl10, Myl2, Myl3, Mylk2, Mylk4, Mymk,
Myo10, Myo18b, Myo1b, Myoc, Myod1, Myof, Myog, Myom1, Myom2, Myom3, Myot, Myoz1, Myoz2, Myoz3, Mypn, Mzb1, Naaa, Nab1, Nab2, Nampt, Nbl1, Nbr1, Ncf1, Ndrg3, Ndrg4,
Neb, Neu2, Neurl3, Nexn, Nfam1, Nfatc2, Nhsl1, Nipal2, Nmrk2, Nnt, Noa1, Nos1, Nova1, Nox4, Npl, Nqo1, Nr1h4, Nrap, Nuak1, Nucb2, Nudt12, Nudt13, Oaf, Oat, Obscn,
Ogn, Olfml2b, Olfml3, Opa1, Opcml, P2rx7, P2ry6, P4hb, Pacsin3, Padi2, Padi4, Pak1, Pam, Pamr1, Parp8, Pax3, Pax7, Pcolce2, Pcp4l1, Pcyt1a, Pcyt2, Pde3b, Pde4dip, Pdgfra, Pdlim3,
Pdlim7, Pdpn, Pex11a, Pf4, Pfkfb4, Pfkl, Pfkm, Pfkp, Pfn2, Pgam2, Pgpep1l, Pheta2, Phf24, Phka1, Phkg1, Phlda3, Pi15, Pi16, Pigq, Pisd, Pitx2, Pkia, Pknox2, Pla1a, Pla2g4a,
Pla2g4e, Plaat1, Plac8, Plagl1, Plat, Plau, Plcd4, Plcl2, Pld4, Plekho2, Plin5, Plk3, Plpp6, Plpp7, Pnck, Pnpla3, Podxl2, Popdc1, Popdc3, Ppip5k1, Ppp1r12b, Ppp1r14c, Ppp1r27, Ppp1r3a, Ppp1r3b,
Ppp2r2b, Ppp2r3a, Ppp2r5a, Prdm16, Prkab2, Prkag3, Prkar2a, Prkcb, Prkch, Prkcq, Prkg1, Prkg2, Procr, Prokr1, Prr29, Prr33, Prrx1, Prss23, Prxl2b, Psd3, Pstpip2, Ptgfr, Ptgis, Ptgs2, Ptp4a1,
Ptp4a3, Ptpn3, Ptprf, Ptprj, Ptpro, Ptx3, Pvalb, Pxylp1, Pygm, Qpct, Rab11fip5, Rab27b, Rab32, Rab3il1, Rab44, Raf1, Ralgapa1, Ramp1, Rangrf, Rapgefl1, Rasgef1a, Rasgrp2, Rasgrp4, Rassf5, Rbck1,
Rbfox1, Rbm24, Rcan2, Rcn3, Reep1, Relt, Retn, Rfx2, Rgs10, Rgs18, Rgs3, Riiad1, Rilpl1, Ripk4, Rmi2, Rnase4, Rnasel, Rnf157, Rnpep, Rpl3l, Rps6ka2, Rragd, Rtl3, Rtl6, Rtn2,
Ryr1, S100a8, S100a9, S100b, S1pr2, Samm50, Sars2, Sash3, Sbk2, Sbk3, Sbsn, Scara3, Scara5, Scin, Scn1b, Scn2a, Scn4a, Scn4b, Scube2, Sdk1, Sdk2, Sec14l5, Sel1l3, Selp, Sema3c,
Sema3d, Sema3e, Sema4d, Sema6b, Sema6c, Sema7a, Serinc2, Serpinb8, Serpinf1, Serping1, Serpini1, Setd7, Sf3b2, Sfrp1, Sfrp2, Sfrp4, Sfxn3, Sgca, Sgcg, Sgms2, Sgpp1, Sh3bgr, Sh3bp1, Sh3bp2, Sh3bp5l,
Sh3kbp1, Sh3rf2, Shc2, Shisa2, Shisa4, Siglecl2, Sirpa, Sirt7, Six4, Slc16a12, Slc16a3, Slc18b1, Slc1a5, Slc25a12, Slc25a19, Slc25a25, Slc25a48, Slc2a13, Slc35a4, Slc35f5, Slc38a3, Slc38a4, Slc41a3, Slc44a2, Slc45a3,
Slc6a4, Slc8a1, Slc8a3, Slc9a2, Slc9a7, Slc9a9, Slco2a1, Slco3a1, Slco5a1, Sln, Smarca1, Smarcb1, Smarcd2, Smco1, Smpd3, Smpx, Smtnl1, Smyd1, Snai3, Sobp, Socs3, Socs7, Speg, Spg7, Spon2,
Spsb1, Spsb4, Src, Srebf1, Srgap3, Srl, Srpk3, Srpx, Ssc5d, St3gal2, St8sia5, Stab2, Stac2, Stac3, Stard5, Stc2, Steap2, Ston2, Sun2, Susd1, Svil, Syce2, Syde2, Syk, Sync,
Synpo, Synpo2, Synpo2l, Sypl2, Sytl2, Tacc2, Taldo1, Tars2, Tbrg4, Tbx15, Tbx4, Tbxas1, Tcap, Tcea3, Tceal5, Tceal7, Tchp, Tcim, Tctn3, Tec, Tecrl, Tef, Tenm3, Tfcp2l1, Tgfb2,
Tgfbi, Thbs1, Thbs2, Thbs3, Thbs4, Thpo, Thy1, Ticam2, Tifa, Timm44, Timp2, Timp4, Tlr2, Tlr8, Tmeff1, Tmeff2, Tmem100, Tmem117, Tmem132c, Tmem171, Tmem176a, Tmem176b, Tmem182, Tmem233, Tmem38a,
Tmem52, Tmem64, Tmem82, Tmod1, Tmod4, Tmprss2, Tnfaip2, Tnfaip6, Tnfaip8l2, Tnfrsf11b, Tnfrsf19, Tnik, Tnk1, Tnnc1, Tnnc2, Tnni1, Tnni2, Tnnt1, Tnnt3, Togaram2, Tpm1, Tpm2, Tpm3, Tpsb2, Trap1,
Trarg1, Trdn, Trhde, Trim35, Trim54, Trim55, Trim63, Trim7, Trim72, Trmu, Tsfm, Tshr, Tspan13, Tspan8, Ttc9, Ttn, Tuba4a, Twf2, Txlnb, Txndc5, Tyrobp, Uap1l1, Ube4a, Ubtd2, Ugdh,
Uqcrc1, Usp13, Vcan, Vgll2, Vgll3, Vill, Vit, Vldlr, Vps52, Vwa7, Wfdc1, Wfikkn2, Wnk2, Wnt10b, Wnt2, Wnt4, Wnt9a, Wsb1, Xirp1, Xirp2, Xpnpep2, Yap1, Yipf7, Ywhag
